# NCAM1

Organism: Homo sapiens
Source: Harmonizome dataset LINCS L1000 CMAP CRISPR Knockout Consensus Signatures
Set type: gene perturbation
Association: gene-gene associations by differential expression of gene A following perturbation of gene B
Measurement: gene expression by L1000 assay

neural cell adhesion molecule 1. This gene encodes a cell adhesion protein which is a member of the immunoglobulin superfamily. The encoded protein is involved in cell-to-cell interactions as well as cell-matrix interactions during development and differentiation. The encoded protein has been shown to be involved in development of the nervous system, and for cells involved in the expansion of T cells and dendritic cells which play an important role in immune surveillance. Alternative splicing results in multiple transcript variants. [provided by RefSeq, Jun 2011] (NCBI Entrez Gene Database, 4684)

Increased expression (250):
SPON1, ARID4A, ADH1B, ALDH1A3, IFITM2, POLE2, SRPX, NFATC3, GLO1, STEAP1, ESD, HIGD1A, BEX1, PSMD10, ADH5, TUBA1A, ADK, F2R, CAMK2N1, IFITM3, SKIC8, PUF60, CDCA4, ID4, GSTO1,
ASPN, LGALS13, SORBS1, PTGIS, RPA3, COLEC12, GSTA4, TIMM8B, DCK, GGH, GUSBP3, PDLIM3, ALDH3A2, CXADR, ARHGAP15, IFITM1, GNAS, DCXR, ATP5F1C, MT1E, SEC23A, ASF1A, AHCY, AK4, MAP2K6,
GPM6B, ECI2, CNN3, GPX1, CDH1, AP1S2, LRRC17, CHCHD2, RCN2, SDHAF3, TGFB3, SPARC, BTG3, DEFB1, IDI1, OLFML3, SORD, RPS5, GINS1, ACAT2, ARPC5, CCNA2, GAS1, SERPINB9, BMP4,
A2M, PLGRKT, AP3S1, MSMO1, ARL3, SKP1, PCLAF, CETN2, PCP4, FABP1, PIGP, GINS2, OXA1L, FRZB, HPF1, RGS10, AKR7A2, RRAGA, IFT52, ACOT9, CD93, LAMP5, ICAM3, NHS, GABARAPL2,
TMEM50B, COMMD10, DAZAP2, GEMIN2, MDFIC, FXYD6, GLRX5, EAPP, RGS1, CCNB1IP1, FKBP3, CRYL1, IGFBP2, ANG, CRABP2, CD48, FKBP1B, HADHA, LAGE3, PRDX3, SCNN1A, PSMA6, NDN, RPL26L1, SELL,
GASK1B, SPARCL1, ASH2L, NUTF2, CCL2, MEN1, CDKN3, NR1D2, CHRDL1, POLR2L, KLHL23, LAPTM5, IFIT1, TGFBR3, ITIH2, C1QBP, C14orf132, C1QTNF3, HBB, MAD2L1, KIF1B, SHTN1, PLN, LYPD1, CD200,
ADD3, GLUD2, UBL3, RNF130, RNASE1, SSR1, CPVL, C11orf58, RBBP4, IFIT5, MYO5C, ARG1, CDO1, CFI, PFN2, DKK1, MAT2B, DAD1, POLB, GPR65, ADPRM, HSBP1, DCN, NCAM1, PEG10,
CGRRF1, CFAP20, CCNA1, DMAC2L, COPS4, ACAT1, SRSF1, PRDX6, MAGEH1, CKS2, OSGEPL1, UBE2NL, DPH5, COG7, TGFBR2, C1orf54, MGP, PPID, TMEM168, FAM162A, PGAM1, TAF9B, STAT3, LYVE1, CEL,
PLSCR4, SHLD2, FCER1A, OCRL, PSME1, NIPSNAP1, CFAP298, PAH, TSPAN7, RRS1, PEX2, MRPL39, GCA, MT2A, RNF144A, RCAN1, MPO, WASHC3, EIF4A3, RPP40, PALMD, ASNSD1, PPP3CB, C3AR1, KCNJ8,
CLIC5, RNASEH2A, RPL35, DCUN1D4, ALOX5AP, HPRT1, ANXA3, ARPC1A, TCTN3, ACTA2, USP18, CNIH1, SESN1, SPTSSA, IFI27, NSL1, PRKRA, SOX11, NR2F1, CD69, MNDA, LYPLA1, MUC16, KLK6, GLUD1

Decreased expression (249):
SSBP2 MAP7 RELB AKAP8 H2BC12 PLAAT3 H2AC6 MGLL CXCL5 VEGFA CHAC1 UCP2 SOD2 IL32 RND3 DUSP5 LIMCH1 SOCS1 ADM H2BC5 PCDH9 SIK1 SPRED2 KRT17 CA2
PFKFB3 TNFAIP2 SLC7A5 TNIP1 STC1 KRT14 BMP2 CA12 GAREM1 STC2 IKBKE SGK1 NDRG1 CHST2 CDKN1A SLC3A1 ACADVL BRD4 ARNT2 MTCL1 RABEP2 TUFT1 ITPR3 AMIGO2 PDZK1IP1
RGS13 GADD45A TGFBI IDO1 VAMP1 VLDLR SLC38A1 CDK5RAP3 RET FADS3 CASP10 CTSA BCL3 TAP1 PBXIP1 TCIM CXCL9 VNN1 TXLNA P3H2 ZC3H12A GGT1 MAT2A RNF19B POU2AF1
RBPMS ITGA3 SNRNP70 KYNU MINK1 PRKCSH GBP2 SULT1C2 FOSB IGF2R HMOX1 BASP1 GAS6 AQP3 CD40 FNDC3B HCRT BTBD3 MKNK2 CDC34 KRT7 CTSD NNMT CD55 CPM
TGFA PXDN NEAT1 NKX3-1 STEAP3 PLXND1 BTF3P11 ABCC3 IPO13 SEL1L3 ASNS TPD52L1 OBSL1 GSDMB MFHAS1 TAGLN SKIC2 SLC20A1 GALNT7 SCGB2A2 SLCO3A1 SLC2A1 KCNJ16 SHB WARS1
AIM2 DMPK EGR1 PIEZO1 MAPK8IP3 H2BC21 SLC2A6 H1-2 DDX3X HSPA1A SLTM TFF1 HAVCR1 DGKD FTH1 ADCY9 CDKN2A ACSL1 ORC1 CCND3 CDIPT ZNF12 DNAJB2 VEGFC MYC
NUCB1 DOCK9 INPPL1 TGOLN2 KRT16 ENTPD4 TNFRSF25 HSPA9 MMP7 TAPBPL HLA-C CYP1B1 DGCR8 TBL1X PTP4A3 PPFIA1 ACTN4 PLD3 OFD1 EPHB6 CXCL2 KCNK3 INSR LRPAP1 FXYD2
GALNT2 COL9A2 MVP HSPB8 NPC1 SCGB1D2 CEMIP2 PELI1 TCIRG1 SCPEP1 CSGALNACT1 PLXNB2 NCSTN CYP27B1 PLXNA1 YTHDF1 SPATA20 PDZK1 TMEM132A HOXC6 LBH MED13L RBCK1 MAST4 FBN2
GREM1 PRAME PNISR OS9 TNFRSF10B SLCO4C1 LCK TNS3 BRD2 PAN2 PAEP L1CAM MCM2 IRF1 COL15A1 HSD17B2 SSH3 CDH13 IL6 PODXL CD1E GOLGA8A CLASRP SAFB2 WDR45
EXT1 NCOR2 TSC2 CCL18 LUC7L3 DENND1B ADD2 PABPC4 PLAUR CHD4 GRN RETREG1 NUPR1 GUSB LRP4 ULK1 MET LY75 NRCAM MGRN1 PSAP ASS1 BSG TXNRD1

Link: https://ncbi.nlm.nih.gov/gene/4684
